Organism: Homo sapiens
Source: Enrichr library Sciplex Drug Perturbation Signatures 2025
Set type: genes differentially expressed after treatment with a drug or compound
Resource: https://jaspar.elixir.no/

Up-regulated or higher (500):
ATP1B3, SIAH1, KIF18B, COL5A2, HSP90AB1, DUT, ERBIN, SND1, UQCRFS1, GOLGA4, ALDH3B1, TEP1, NOVA1, ACLY, SEM1, IPMK, TCTN3, PHACTR4, SPTBN1, IL18, VCL, TMEM214, RPLP1, NBAS, HNRNPU,
AFDN, CCDC47, FSTL4, POLR1A, TNKS, SNX2, RPL10A, TTI2, RTF1, UVRAG, UHRF2, CSNK2A2, NIPA1, OS9, OSBPL1A, CFDP1, DHX15, PDZD2, KTN1, KPNB1, RNF130, RPS6, BMP2K, HJURP, BLTP1,
WDR45, BRWD1, SAMD8, HACD3, ZNF827, ANO10, ST3GAL2, NDUFS8, TM9SF4, NIPBL, SLC35F3, XRCC5, GCLC, TOP2A, RCC1, DSCAM, SPAG7, KCNH8, ING5, SMARCA4, GABRB3, TMSB10, COPS3, LMAN2, ACTN4,
RPS15, AP2M1, HADHA, TTI1, MAPRE1, DCBLD2, POLR2L, SERBP1, NFIB, PRKCA, CCDC12, MICAL3, NEK2, CHURC1, MYADM, TPCN1, IPO9, SBF2, YBX1, CLIP1, TRAPPC12, HNF1A, PDE4D, BPTF, RSF1,
RFX3, DCAF6, EMC10, PACSIN2, ATG7, PPIB, HSPA4, ASAH1, SLF1, PPP3CA, SCFD2, PTPN12, KAT6A, RPL3, USP48, BTRC, MUSK, PDS5A, IGF2R, LDHB, CADM2, DYNC1LI2, RFC2, SH3PXD2B, SCD,
BBX, NAP1L4, RPS3, ZC3H4, SMAD3, EIF3A, FAM13A, HM13, RPL27A, HNRNPA2B1, HSPH1, OLFM2, PLEC, DHDDS, TRPC4AP, KRT8, SMC4, TPM3, AKR1C1, FOXM1, MACROH2A1, NTS, EIF5B, RPLP2, CEP250,
RPS17, GOSR1, CD81, NDUFS1, HSP90AA1, RTN3, PRKDC, NOLC1, ILF3, CBX3, ERP29, MPP3, S100A10, ARHGAP11B, HELLS, TLK2, NCAPD2, AVEN, IRAK1, RNF43, TOPBP1, TENM3, TGOLN2, PRKCE, BCL2L1,
PAN3, MALT1, BAZ1B, POLK, EIF4G2, NAMPT, SMARCC1, RPS8, PRPF40A, UNKL, PNPLA8, TMEM131, MAP2K1, PTMS, GAPDH, ATP6V0A1, CEP192, LCLAT1, GPX2, BICD1, FKBP11, VCAN, STRN, TFPI2, PROC,
TTC17, BUB1, GTPBP4, PBX1, SLTM, RBM25, PTPN14, MAP3K20, TAOK3, AMIGO2, IQCB1, MED13L, GLIS3, CRTAP, SFXN1, BRI3BP, SET, TADA3, SP3, FAF2, SORT1, CHML, FANCC, HSP90B1, RFK,
FAF1, CDC27, FNDC3B, SF3B2, FANCA, PTPRS, ANXA1, UBE2Q2, RAB27B, LGR4, ERLIN1, GNPDA1, RAB33B, MYO1B, DCAKD, UBA1, PKM, CCDC57, USP22, CUEDC1, PFN1, KMT2C, TMPRSS4, MAP7, HCFC1,
COX6A1, PBK, FTL, ARF1, WNT7B, RRP1B, CARHSP1, TBC1D8, LOC112694756, ENO1, PCM1, TRIP12, CIAPIN1, PARD3, DTX2, MBNL1, PGRMC2, IFT54, MLLT10, RNFT2, CCT3, KRT18, CYBRD1, TKT, OCIAD1,
DNTTIP2, SMG5, ANXA4, PJA2, USP13, DIAPH3, CHD4, ITM2C, MCUB, MAPKAP1, CYP2S1, MGST3, OSMR, JMJD1C, KRT7, PKP4, FAT1, CAND1, MYEOV, DNAJC22, PDIA6, ZMYND8, EIF4G1, NUBPL, ALDH3A1,
EFL1, SNX1, PSPC1, PDLIM5, ANXA2, RPSA, PIGU, GNL3L, LRIF1, JAK1, EEF1B2, TRAPPC8, LAMA4, KATNBL1, HACD2, NOP58, ANKRD50, EEF2, UBR4, GXYLT1, ZNF106, ABR, TP53BP1, SUPT20H, CCDC14,
ZBTB38, S100A6, PLEKHA6, CCDC137, SLC38A10, TOR1AIP2, CFAP44, PLCE1, MTPN, ACACA, THSD7A, ACTN1, ALDH1A1, NSD3, ATP1B1, SRMS, HORMAD1, IGSF11, USPL1, SCARB1, FLNB, CAMSAP2, KSR2, WDR62, HSPA5,
TNRC18, GGNBP2, LIMK2, NRIP1, GRB2, NRCAM, DENND5A, PGK1, ROCK2, HDAC8, H3-3B, NEIL3, CASK, DCAF7, TK1, CCT6A, OPN3, TMPO, IGHMBP2, MORC4, POF1B, PSMB4, AUTS2, MKI67, TLE5,
GOT2, PBX3, UBL4A, RBM10, NUFIP2, PTPRM, SMU1, TAX1BP1, GDNF, TFRC, LRCH3, UBE2G1, MYO10, LONP1, ALCAM, ATRAID, AKR1B10, TAGLN2, ASAP1, TRAF3, DNM1, CCT2, CALR, DNMT1, RAD21,
POLE, MDN1, PLOD1, LRBA, ROCK1, PHF14, PRKRIP1, MEIS2, PPARD, CDC73, SGMS1, AAK1, ARB2A, TOP2B, SLC27A2, EVI5, COTL1, CDC123, MMAB, NEDD8, BTBD2, SRGAP2, GSK3B, EIF4A1, KDELR2,
MGST1, COLGALT1, HMMR, ST7L, PARN, AP1G1, DENND5B, ARID1A, CDKAL1, DTL, DCAF5, MAP3K3, AKR1C2, HERC4, SRC, PRRC2C, DNAJC1, SEMA3C, SETD2, DYNC2H1, RHOQ, RAB8A, CCND1, RPLP0, TRIM28,
ZNRF1, ATP9B, MYO18A, IQGAP1, RDX, LRIG1, KDELR1, ATP6V1H, DUSP16, KRT81, PCSK5, AIMP2, CKAP5, VOPP1, CAPN1, KIAA2013, RBBP6, CD44, CMIP, CREB1, PLAAT3, YWHAB, FBXO36, ADAM9, SUZ12,
SLCO3A1, PFDN5, CORO1C, EXOC4, DKC1, JARID2, WDR7, MBTPS2, INTS6, HSD17B4, AP1S3, IMMP2L, AGR2, KRIT1, MSI2, JADE2, DNAJC3, PRR11, ATP8B1, BLM, PCGF5, RNF213, AHCTF1, CSNK1G3, MINK1

Down-regulated or lower (500):
ABCC3, ABHD18, ABLIM1, ABTB3, ACBD5, ACER3, ACIN1, ACSL3, ACTG1, ADAM17, ADGRG6, ADGRV1, ADIPOR2, AGAP1, AGO3, AK1, AKAP12, AKAP9, ALMS1, ANK3, ANKRD30A, ANKRD44, AOPEP, AP2A1, AP2B1,
APPBP2, APTX, ARFGEF1, ARFGEF2, ARHGAP1, ARHGAP12, ARHGAP26, ARHGAP5, ARHGEF28, ARID2, ARMH3, ARRB1, ASCC1, ASH1L, ATAD2B, ATG10, ATOSA, ATP13A3, ATP2A2, ATP6V0E1, ATP9A, ATXN1, B4GALT1, BAIAP2L1, BAZ1A,
BBS4, BCL11B, BDP1, BICC1, BLVRB, BMERB1, BMPR1B, BRAF, BRD10, BSG, BTG1, CA12, CACNA1D, CALD1, CAPNS1, CARMIL1, CASC3, CCDC40, CCDC91, CCNY, CD38, CDK19, CDR2, CENPP, CERS6,
CFH, CHD9, CLASP2, CLIP2, CLIP4, CLMN, CLSTN1, CLU, CNKSR3, CNNM1, CNTN1, CNTNAP3, CNTNAP3B, COA1, COL27A1, COL4A4, COP1, COPA, CORIN, CP, CPEB4, CRIM1, CSGALNACT1, CTBP2, CUL3,
CUX1, CYP20A1, CYP24A1, CYTH3, D2HGDH, DARS1, DDX56, DENND4C, DENND6A, DGKH, DIAPH2, DIDO1, DIP2C, DIPK1A, DLG5, DNAAF9, DNAJC7, DNMT3A, DOCK4, DTNB, DYRK1A, DZIP1, ECE1, EEA1, EHBP1,
EIF2A, EIF5AL1, EML4, EPC1, ERGIC1, ERRFI1, ETFA, ETNK1, EXOC6, EXOC6B, EXT1, EYA4, EZR, FA2H, FADS2, FAM107B, FAM13B, FAM168A, FAM20B, FAM222B, FBXL17, FBXO11, FBXO34, FCGBP, FER,
FEZ2, FGA, FGFR1, FIGN, FILIP1, FKTN, FN1, FNBP4, FOSL1, FRMD3, GALNT15, GCFC2, GCLM, GDI2, GEN1, GMDS, GNAQ, GNB5, GOLGB1, GOLM1, GPATCH2, GPATCH8, GPC6, GPCPD1, GPD2,
GPR135, GPRC5A, GRB10, GSPT1, GSR, GULP1, HECTD4, HIF1A, HIP1, HLCS, HP1BP3, HUWE1, IARS2, IGF2BP2, IGF2BP3, IL15, ILRUN, IPO7, IRS2, JUP, KANK1, KANSL1, KCNT2, KCTD20, KDM3B,
KDM4C, KDM5A, KDM5B, KIF13A, KIF2A, KIFC3, KLF3, KLF5, LARGE1, LDHA, LDLRAD4, LGALS12, LIMCH1, LIMD1, LITAF, LPAR1, LPGAT1, LRMDA, LRP10, LRP1B, LRP6, LRPPRC, LRRFIP2, LTBP1, LUC7L,
MACROD2, MAGI3, MAN2C1, MAP1B, MAP3K14, MAP4K4, MAVS, MCM8, MCU, MDM4, MEGF8, MEGF9, METTL16, METTL2A, MGME1, MICU1, MIS18BP1, MISP, MKLN1, MLPH, MLXIP, MPRIP, MSRB3, MTCL2, MTHFD1L,
MUC5B, MYO9B, MYOF, MYSM1, N4BP2L2, NCOA1, NCOA2, NCOA3, NEDD4, NEK9, NF1, NFAT5, NFATC3, NMRAL1, NOSTRIN, NQO1, NR1D2, NRG1, NSD1, NSMCE2, NT5C2, NUP107, NUP160, NUP43, NUP98,
NVL, OSGIN2, P4HB, PAFAH1B1, PALLD, PAPOLA, PAPPA, PARD3B, PARG, PATJ, PAWR, PCDHB16, PCYOX1, PDE3A, PDE4B, PDE8A, PDIA4, PDIA5, PDPR, PDXDC1, PER2, PERP, PHF12, PHF21A, PHGDH,
PHLPP1, PHTF2, PI4KA, PIAS1, PIKFYVE, PLAA, PLCB4, PLD5, PLIN3, PLS1, PLXNA2, PM20D1, PMEPA1, PPM1G, PPP1R15B, PPP1R21, PPP2R2A, PPP4R3A, PPP6R2, PRELID2, PRPF3, PSME4, PTAR1, PTGES2, PTGR1,
PTPRA, PTPRJ, PTPRK, PUM2, PYGB, QRICH1, R3HDM1, R3HDM2, RAB11FIP3, RAB1A, RAB2A, RAB3GAP2, RAB6A, RABGAP1L, RAD9A, RALGAPA2, RALGAPB, RAP1B, RAPH1, RBFOX3, RBL1, RBM33, RBM39, RBM47, RBM6,
RC3H2, RETREG3, RFX7, RHOBTB3, RHPN2, RICTOR, RILPL1, RIN2, RNASE1, RNF115, RNF145, RNF19A, RNF34, RPAP2, RPH3AL, RPL13A, RPL23, RPL28, RPL7L1, RPN2, RPRD2, RPS20, RPS6KA3, RPS7, RPS9,
RPTOR, SAP130, SCAF11, SCAMP2, SCFD1, SCN8A, SEPTIN9, SERINC5, SERPINE1, SETX, SF3B1, SFTPA2, SH3D19, SH3RF2, SHLD1, SHTN1, SIK3, SIPA1L3, SKIL, SLC20A2, SLC25A13, SLC38A1, SLC41A2, SLC7A11, SLC9A8,
SMC6, SMG1, SMURF1, SNX5, SPAG9, SPATS2L, SPPL2A, SPTLC2, SQSTM1, SRSF4, SS18, ST3GAL3, STAG2, STAT3, STAT5B, STAT6, STK24, STRN3, STXBP4, STYXL1, SYAP1, SYT1, TACC1, TAF15, TAF3,
TANC2, TAOK1, TBC1D5, TBK1, TBL1X, TCF25, TENT2, TFAP2A, TFCP2, TFPI, THADA, TIMP2, TJP1, TMEM245, TMOD3, TNFRSF10B, TNRC6A, TOP1, TP53, TPM4, TRIO, TTC21B, TTC28, TUBA1C, TUG1,
TXNRD1, UBAC2, UBAP1, UBE2D2, UBE2E1, UBE2K, UBE2R2, UBE2Z, UBTF, UBXN4, UGP2, ULK2, USP14, USP34, USP36, USP40, USP9X, VASP, VDAC2, VPS13B, VPS35L, VPS54, WAC, WARS1, WDR26,
WDR33, WDR35, WWC1, WWOX, WWP1, WWTR1, XIAP, XYLB, YAP1, YWHAE, ZBTB20, ZC3HAV1, ZFAND3, ZFHX3, ZMYM5, ZNF146, ZNF331, ZNF398, ZNF518A, ZNF609, ZNF638, ZNF644, ZNF780B, ZZEF1, ZZZ3

Gene list: A549 RIGOSERTIB 10NM 24H
